Organism: Homo sapiens
Source: Harmonizome dataset Tahoe Therapeutics Tahoe 100M Perturbation Atlas
Set type: drug perturbation
Association: gene-drug perturbation associations by differential expression of gene following drug perturbation
Measurement: gene expression by RNA-seq

Increased expression (100):
- MBNL2 (muscleblind like splicing regulator 2)
- HSPA5 (heat shock protein family A (Hsp70) member 5)
- ERRFI1 (ERBB receptor feedback inhibitor 1)
- GBE1 (1,4-alpha-glucan branching enzyme 1)
- GFPT1 (glutamine--fructose-6-phosphate transaminase 1)
- DNAJC3 (DnaJ heat shock protein family (Hsp40) member C3)
- COG6 (component of oligomeric golgi complex 6)
- FNIP1 (folliculin interacting protein 1)
- SUCO (SUN domain containing ossification factor)
- BTBD9 (BTB domain containing 9)
- PRELID2 (PRELI domain containing 2)
- P4HA1 (prolyl 4-hydroxylase subunit alpha 1)
- CALU (calumenin)
- GRK3 (G protein-coupled receptor kinase 3)
- MCTP2 (multiple C2 and transmembrane domain containing 2)
- PJA2 (praja ring finger ubiquitin ligase 2)
- HELZ (helicase with zinc finger)
- UAP1 (UDP-N-acetylglucosamine pyrophosphorylase 1)
- SEC31A (SEC31 homolog A, COPII component)
- SNTB1 (syntrophin beta 1)
- RBM39 (RNA binding motif protein 39)
- SEC24D (SEC24 homolog D, COPII component)
- BCLAF1 (BCL2 associated transcription factor 1)
- ZNF451 (zinc finger protein 451)
- KDM6A (lysine demethylase 6A)
- TAS2R14 (taste 2 receptor member 14)
- SAMD4A (sterile alpha motif domain containing 4A)
- FEM1C (fem-1 homolog C)
- ZBTB20 (zinc finger and BTB domain containing 20)
- GOLGA4 (golgin A4)
- USP9X (ubiquitin specific peptidase 9 X-linked)
- PPP1CB (protein phosphatase 1 catalytic subunit beta)
- GORASP2 (golgi reassembly stacking protein 2)
- HIVEP3 (HIVEP zinc finger 3)
- ARRDC3 (arrestin domain containing 3)
- RAB1A (RAB1A, member RAS oncogene family)
- USP3 (ubiquitin specific peptidase 3)
- BIRC6 (baculoviral IAP repeat containing 6)
- TMEM39A (transmembrane protein 39A)
- METTL15 (methyltransferase 15, mitochondrial 12S rRNA N4-cytidine)
- NAMPT (nicotinamide phosphoribosyltransferase)
- PDIA6 (protein disulfide isomerase family A member 6)
- UBL3 (ubiquitin like 3)
- LCORL (ligand dependent nuclear receptor corepressor like)
- UBR3 (ubiquitin protein ligase E3 component n-recognin 3)
- ZC3H11A (zinc finger CCCH-type containing 11A)
- PLOD2 (procollagen-lysine,2-oxoglutarate 5-dioxygenase 2)
- MBD5 (methyl-CpG binding domain protein 5)
- FNDC3A (fibronectin type III domain containing 3A)
- CANX (calnexin)
- BTAF1 (B-TFIID TATA-box binding protein associated factor 1)
- ARHGAP32 (Rho GTPase activating protein 32)
- FNDC3B (fibronectin type III domain containing 3B)
- PDK3 (pyruvate dehydrogenase kinase 3)
- NBAS (NBAS subunit of NRZ tethering complex)
- SF3B1 (splicing factor 3b subunit 1)
- DIAPH3 (diaphanous related formin 3)
- FHIP1A (FHF complex subunit HOOK interacting protein 1A)
- BRWD3 (bromodomain and WD repeat domain containing 3)
- TFG (trafficking from ER to golgi regulator)
- PIK3C2A (phosphatidylinositol-4-phosphate 3-kinase catalytic subunit type 2 alpha)
- NSD3 (nuclear receptor binding SET domain protein 3)
- PCCA (propionyl-CoA carboxylase subunit alpha)
- CEP152 (centrosomal protein 152)
- UBE2O (ubiquitin conjugating enzyme E2 O)
- KIZ (kizuna centrosomal protein)
- SBF2 (SET binding factor 2)
- ZNF841 (zinc finger protein 841)
- COPA (coat protein complex I subunit alpha)
- TUBGCP3 (tubulin gamma complex component 3)
- AP3B1 (adaptor related protein complex 3 subunit beta 1)
- HSP90B1 (heat shock protein 90 beta family member 1)
- BNIP3L (BCL2 interacting protein 3 like)
- TMED2 (transmembrane p24 trafficking protein 2)
- USPL1 (ubiquitin specific peptidase like 1)
- EHF (ETS homologous factor)
- BHLHE40 (basic helix-loop-helix family member e40)
- ARHGEF7 (Rho guanine nucleotide exchange factor 7)
- NDEL1 (nudE neurodevelopment protein 1 like 1)
- TAOK1 (TAO kinase 1)
- RERE (arginine-glutamic acid dipeptide repeats)
- SEC61A1 (SEC61 translocon subunit alpha 1)
- SLC10A7 (solute carrier family 10 member 7)
- TES (testin LIM domain protein)
- MYH9 (myosin heavy chain 9)
- EIF2AK3 (eukaryotic translation initiation factor 2 alpha kinase 3)
- CCNL1 (cyclin L1)
- OGA (O-GlcNAcase)
- PHC3 (polyhomeotic homolog 3)
- USP49 (ubiquitin specific peptidase 49)
- KANSL1 (KAT8 regulatory NSL complex subunit 1)
- ANKIB1 (ankyrin repeat and IBR domain containing 1)
- ADAM17 (ADAM metallopeptidase domain 17)
- TRAM1 (translocation associated membrane protein 1)
- TNFRSF10B (TNF receptor superfamily member 10b)
- PTEN (phosphatase and tensin homolog)
- DYRK1A (dual specificity tyrosine phosphorylation regulated kinase 1A)
- GPBP1L1 (GC-rich promoter binding protein 1 like 1)
- RAB8B (RAB8B, member RAS oncogene family)
- ARF4 (ARF GTPase 4)

Decreased expression (100):
- B2M (beta-2-microglobulin)
- TPT1 (tumor protein, translationally-controlled 1)
- EPSTI1 (epithelial stromal interaction 1)
- LCN2 (lipocalin 2)
- PTMA (prothymosin alpha)
- IFI6 (interferon alpha inducible protein 6)
- RNF213 (ring finger protein 213)
- C6orf132 (chromosome 6 open reading frame 132)
- HLA-B (major histocompatibility complex, class I, B)
- STAT1 (signal transducer and activator of transcription 1)
- IFI27 (interferon alpha inducible protein 27)
- SP100 (SP100 nuclear body protein)
- MX2 (MX dynamin like GTPase 2)
- RPL35A (ribosomal protein L35a)
- FTL (ferritin light chain)
- TMSB10 (thymosin beta 10)
- EGR1 (early growth response 1)
- ERBIN (erbb2 interacting protein)
- GAPDH (glyceraldehyde-3-phosphate dehydrogenase)
- PKM (pyruvate kinase M1/2)
- MX1 (MX dynamin like GTPase 1)
- RIGI (RNA sensor RIG-I)
- RPS6 (ribosomal protein S6)
- LYZ (lysozyme)
- ZMYND8 (zinc finger MYND-type containing 8)
- RPL23 (ribosomal protein L23)
- RABGAP1L (RAB GTPase activating protein 1 like)
- IFIT3 (interferon induced protein with tetratricopeptide repeats 3)
- TMC5 (transmembrane channel like 5)
- STS (steroid sulfatase)
- MT2A (metallothionein 2A)
- EIF2AK2 (eukaryotic translation initiation factor 2 alpha kinase 2)
- EIF1 (eukaryotic translation initiation factor 1)
- PERP (p53 apoptosis effector related to PMP22)
- RPL19 (ribosomal protein L19)
- RPS3 (ribosomal protein S3)
- RPS8 (ribosomal protein S8)
- RPS19 (ribosomal protein S19)
- ACTG1 (actin gamma 1)
- RAB7A (RAB7A, member RAS oncogene family)
- CHST11 (carbohydrate sulfotransferase 11)
- ELF3 (E74 like ETS transcription factor 3)
- PABPC1 (poly(A) binding protein cytoplasmic 1)
- RPL7L1 (ribosomal protein L7 like 1)
- PARP14 (poly(ADP-ribose) polymerase family member 14)
- NFAT5 (nuclear factor of activated T cells 5)
- MAP7 (microtubule associated protein 7)
- SLC12A2 (solute carrier family 12 member 2)
- AREG (amphiregulin)
- PRRC2C (proline rich coiled-coil 2C)
- ZFP36L1 (ZFP36 like 1 zinc finger CCCH-type)
- GCLC (glutamate-cysteine ligase catalytic subunit)
- RPS27 (ribosomal protein S27)
- ETV6 (ETS variant transcription factor 6)
- S100A6 (S100 calcium binding protein A6)
- RPL34 (ribosomal protein L34)
- GMDS (GDP-mannose 4,6-dehydratase)
- KRT19 (keratin 19)
- HLA-A (major histocompatibility complex, class I, A)
- RPL37A (ribosomal protein L37a)
- RSAD2 (radical S-adenosyl methionine domain containing 2)
- RPL11 (ribosomal protein L11)
- SLC38A1 (solute carrier family 38 member 1)
- HLA-C (major histocompatibility complex, class I, C)
- RPL9 (ribosomal protein L9)
- IFITM3 (interferon induced transmembrane protein 3)
- RPL12 (ribosomal protein L12)
- PMP22 (peripheral myelin protein 22)
- EPHB2 (EPH receptor B2)
- XAF1 (XIAP associated factor 1)
- RPLP1 (ribosomal protein lateral stalk subunit P1)
- RPS12 (ribosomal protein S12)
- NPSR1 (neuropeptide S receptor 1)
- RPLP2 (ribosomal protein lateral stalk subunit P2)
- LIMA1 (LIM domain and actin binding 1)
- JUN (Jun proto-oncogene, AP-1 transcription factor subunit)
- HSP90AA1 (heat shock protein 90 alpha family class A member 1)
- TSHZ2 (teashirt zinc finger homeobox 2)
- RPL26 (ribosomal protein L26)
- TSC22D1 (TSC22 domain family member 1)
- SPATA13 (spermatogenesis associated 13)
- ZKSCAN1 (zinc finger with KRAB and SCAN domains 1)
- PGK1 (phosphoglycerate kinase 1)
- ITGA6 (integrin subunit alpha 6)
- PLSCR1 (phospholipid scramblase 1)
- INTS6 (integrator complex subunit 6)
- RPL37 (ribosomal protein L37)
- S100A9 (S100 calcium binding protein A9)
- SERF2 (small EDRK-rich factor 2)
- RPS24 (ribosomal protein S24)
- S100P (S100 calcium binding protein P)
- PLA2G2A (phospholipase A2 group IIA)
- RPL31 (ribosomal protein L31)
- ANXA2 (annexin A2)
- IFIH1 (interferon induced with helicase C domain 1)
- EPB41L1 (erythrocyte membrane protein band 4.1 like 1)
- CSTB (cystatin B)
- PRKCA (protein kinase C alpha)
- TXNIP (thioredoxin interacting protein)
- NDRG1 (N-myc downstream regulated 1)

Set: Bosentan (hydrate)_COLO 205
Bosentan (hydrate) perturbation in COLO 205 cell line (Tahoe Therapeutics)
